CLK2 knockdown 96h MCF7
Homo sapiens, Enrichr library L1000 Kinase and GPCR Perturbations

Set type: genes differentially expressed after knockdown, knockout, mutation or overexpression of the named gene
Resource: https://clue.io/

Up-regulated or higher (300):
CAMK4, ZNF276, KANSL3, CD300C, PDE6B, ERC2-IT1, TBX19, PDYN, EFCC1, CDKL5, FRMD1, ZNF550, NR5A1, TIMM50, CNTNAP3B, COQ6, BRSK2, HOXB8, DNAJC8, GUCA2B, GUCY1A2, SLC9A3, IL23A, CYB561, ZNF154,
ARHGEF15, SMCP, SLC9A7, NAA60, TFE3, FOXI1, NOVA2, HHAT, PPIA, KIRREL1, MAGOH2P, HPCA, CYLC2, NPVF, OR2J2, NACA, LRP12, RPS6, ARHGAP26, URB1, AVP, CHST10, GDNF, CNNM2, DRC11,
ABCB9, RRN3P1, RARB, PARP11, MAU2, PCNX2, GP5, PSG11, CYLC1, PAPOLB, SLC4A7, KIR2DS3, MC2R, MAP2K7, SSTR2, VAC14, TAF1C, ZMYM6, SOCS7, ZIC4, TBC1D2B, TEX11, CLK3, NCKIPSD, RPL4,
CUL9, CPNE7, IDH1, POMP, MANBA, CCDC106, VPS45, SLC4A5, CAMK1G, PSMB1, CRYBB2P1, DLG4, PLCL2, SP2, PIK3CG, UBE2I, GPR6, PBOV1, LIMS3, ETS1, TRAPPC13, CIITA, GPR4, TSKS, KEAP1,
PURG, DCHS2, CCDC25, ATXN2L, KIR3DS1, DIAPH2, GH2, CSH2, RPS3A, ZNF606, RBM48, CSHL1, RBPJL, BCO1, BAZ1B, GH1, IMPG1, H2AC15, ADRA1B, CHRND, PRPS1L1, TNKS, PMFBP1, SLC8A2, MTRF1L,
RPF1, ZSCAN12, WAS, GABRQ, GNRHR, CEACAM21, CALY, CST8, MYEF2, CNGB3, HBB, ADAM30, GRIN1, CDADC1, ADAMTS8, VDAC1, DNAH2, LOC100505870, PLA2R1, TACR1, ZNF668, PHYHIP, PTPN9, GPR12, CACNA1F,
ARHGAP33, TSPY1, LRTM1, RIC8B, CEP97, CEP43, ESRRB, KCNAB3, MTNR1B, IFNA6, TIMM22, SEZ6L, H3C1, ICAM5, RCVRN, SYT5, MMP26, XKR8, TPT1, SOCS1, MEA1, ATP2B3, PMCHL1, AIRIM, GSN-AS1,
AMELY, EYA3, LOC157562, TRPC6, ZNF749, PDE12, NUS1P3, CNR1, SART1, ZNF667, LMF1, CASP10, FFAR3, SIX6, FAM204A, LOC389906, ZNF549, XRCC1, H2AP, LHX3, CHRNB4, LDLRAD4, BTN2A2, FLT1, RNF122,
SLFN12, MEOX2, MS4A5, PHF24, PRAMEF10, ZKSCAN8, CSH1, PCDHB1, HESX1, RPS16, ST3GAL2, LOC100131298, SIRT3, KXD1, FSHB, PPP4R2, XIST, LOC441601, OTUD4, FRAS1, RAB40A, TUBA1B, SP3P, METTL2B, GSTZ1,
BCL9, ELP6, CYP7B1, HR44, DMC1, GRIP1, TNR, ARL15, KCNC3, CTDSPL, KCTD13, NCOR2, TAS2R7, GUCY1B2, PRKD1, OR2F1, DRD1, IL12RB1, ASCL3, TASOR, PDE6A, ERMAP, DHRS12, KCTD17, DCLK2,
PVT1, SYF2, P2RY4, TNFRSF13B, MDM2, NEUROD4, ERP29, TMEM74B, LOC390940, RPL15, ADRA1D, DRD2, ZHX3, SSTR4, C2CD3, MINAR1, AGFG2, POMC, SNX6, KCNJ4, DLGAP1, IDUA, STRN4, GPR50, PHF2,
SPG21, CCDC87, SEC14L3, KATNBL1, USP4, APBA1, KLHL25, NUP93, MYF5, PPP2R5E, DOK2, GABRA4, LILRA1, KIR2DS1, AVPR1A, USB1, RGS14, GPR63, RABL3, CDKL2, TBC1D29P, OR7C1, RPL13A, MC3R, ENTREP2

Down-regulated or lower (300):
SPHK1, RS1, MED25, RASAL2, RANBP2, ZNF324B, NFRKB, DENND4B, ACOT11, HDAC11, CNDP2, OR1A1, PCDHB17P, BMP8B, ACTN3, SPACA1, DDR1-DT, DELEC1, CCDC82, DOC2B, DDX51, TADA2A, LINC00588, MLL4, NCLN,
TMSB4Y, FAM66D, XIAP, TRPA1, TOP3B, SLC26A1, NOP14-AS1, STRN, MUC8, DGCR6L, NYX, GARNL3, ADAM3A, COG2, CARD14, ZNF235, CFAP68, USP34, MEF2D, IGHMBP2, SCN7A, MYBPC3, TDRKH, PCDHGA11, OR2S2,
SLC34A1, CCDC186, TTC22, SPTBN4, OR1E1, UQCRB, GDAP1L1, DCAF13, PLA2G2E, ZSCAN5A, PRDM9, CCDC85C, LOC399904, MAPK1IP1L, CEP41, ADCY2, KIR2DL1, TFIP11, PIGO, DNAJB12, POLG, MAP4K5, GPR135, RNF185, RPN1,
BRME1, MLLT10, PEX16, POU4F3, OR10H2, LAP3, RAD23B, PPP5C, CYP2U1, PWAR5, ARR3, RAB2A, CRHR1, LMAN1L, GALK2, SOCS6, CTRC, CAPN11, PKD2L1, RNF186, LRP5L, SENP2, PPIF, TBX4, TMPRSS5,
STAMBPL1, MVK, CLTCL1, BRD7P3, SOX21, NR6A1, UNC93A, VHL, AVPR2, CHRNA2, VPS53, TUT1, CLDN14, AKIRIN2-AS1, PLD2, FLJ20712, GPR107, GNAT3, RPS26, CCDC144A, OVOL1, ASIC1, SOCS3, ENTPD7, ATXN7L1,
SLC39A9, PHF8, NOX3, CAPN5, ASIC4, BPESC1, ANP32CP, DKFZP434A062, MYOZ3, CDY1, KLK14, SERPINB13, GHRH, OR11A1, NPBWR2, SMIM2, CATSPERB, SBSPON, RBP3, MTMR1, IGSF9B, NR2E3, DGCR2, USP49, TRDN,
RAN, KPNA5, SGSM3, PCDHGA9, FLAD1, CRYBB2, CABP5, CASZ1, ZBP1, ARFRP1, ZNF471, MYH4, CACNA1C, VIPR2, B4GALT7, TXNRD2, CCDC33, NOL6, DHX57, GFM1, LINC01711, SPINT3, SIGLEC8, IGHA1, OR1F2P,
UGP2, BTN2A3P, ZNF225, EBNA1BP2, CRACDL, ACOXL, ZNF157, CDK5RAP1, DENND6B, RGSL1, CREB3L2, LGALS13, NDST1, PPARA, RGP1, DUSP26, CELF3, CASR, TUBB7P, DRD4, FETUB, SLC7A1, CWF19L1, SLC22A6, CPNE3,
PPP1R3A, ACHE, ZNF355P, CMKLR1, IZUMO4, KNL1, VAMP7, OR7E87P, N4BP2L2-IT2, DHRS7, RAB9BP1, KRT37, ZNF696, MIF, ELL, C10orf95, INSL6, ENY2, EXOC6B, OAZ3, MAGEB4, ARHGEF16, CFAP46, BPNT1, GPATCH2L,
CYP20A1, WNT8B, HRH4, MPZL1, AZGP1P1, MT4, BCAN, ANKS1B, NECTIN1, TRIM15, CRYBA1, GK, TMEM127, GPR37L1, WDR25, MIR600HG, SH2D3A, MROH9, ELOA2, PTH, PPIL2, PTTG2, ZNF613, THAP3, CCAR2,
EIF5B, PLA2G3, LOC100505960, USH2A, FOXN3-AS2, ZNF215, SCN11A, MRPL20, PDIA2, SMAD4, PPIAL4A, ADGRF1, MTFR1, POU6F1, BOK, KRT24, WDR4, MIIP, KCNK7, NKX2-8, ZNF80, WAPL, ADGRV1, JAK3, CHRNB3,
SDK2, FTL, ZNF440, TOM1L2, WDR55, LOC730227, PTGES2, EPN3, ZFPL1, EDA, LOC1720, CDH9, IGHG1, EIF1B, S100A5, DLGAP2, SEMA6C, SOX30, PLAA, CSNK1G1, RPS2P45, ABI2, OR10C1, SOX1, DGCR5
